# CPC005 A375 6H-bntx maleate-10.0

Organism: Homo sapiens
Source: Enrichr library LINCS L1000 Chem Pert
Set type: genes differentially expressed after treatment with a drug or compound
Resource: https://clue.io/

Up-regulated or higher (199):
ABCA5, ABCA6, ACAN, ACTL7B, ACTL8, ADAM18, AK2, AKAP9, ANGPTL2, ANKRD10, ANKRD6, ANKS1A, ANXA4, AOX1, AP1M2, AP2S1, APEH, APOE, AQP1, ARC, ARHGAP28, ARHGAP35, ASIC2, ATN1, ATP11A,
AURKA, BAP1, BATF, BBX, BCL2L1, BCLAF1, BPESC1, BSN, BSPRY, BTNL2, C11orf71, C1QA, C3AR1, C6orf62, CACNG4, CACNG5, CALM3, CAP2, CAPN10, CASP1, CASP6, CCDC25, CCDC59, CCHCR1, CCL25,
CCND1, CCR9, CD44, CD52, CD84, CD99, CDADC1, CDC42, CDC45, CDK12, CDKN2A, CEACAM21, CELSR1, CEP72, CHD8, CHMP1B, CHMP4A, CIB2, CLPB, CNIH3, CNOT8, COL1A1, COPZ2, CRKL, CST6,
CTBP1, CTBP2, CTDP1, CTDSP1, CXCR3, DCTD, DCUN1D4, DERA, DGCR11, DICER1, DIPK2B, DSG2, DUSP5, DVL1, DYNLT1, EIF4E, EIF4EBP2, ELAC2, EPB41L2, EPCIP, EPS8L1, ERBIN, ESR1, EZH2, FAH,
FAM131B, FAM234B, FBL, FBXL12, FBXO11, FGF5, FN1, FNBP1, GALNS, GAPDH, GART, GEMIN4, GHITM, GLP2R, GPR22, GPR50, GRK3, GUCY1B1, GYPA, H3C11, HBB, HEMK1, HERC6, HIC2, HIGD2A,
HLTF, HNF4G, HOMER2, HOXA1, HSD17B11, HSP90B1, HSPH1, IFNA2, IGHM, IKBKB, IKBKE, IL1RN, IRS4, ITGB3, IVNS1ABP, JPT2, KIF5C, KNL1, KRT4, KXD1, LAMP5, LAP3, LOC644450, LOX, LOXL3,
LPCAT4, LRPAP1, LST1, MACF1, MAP3K7, MATR3, MCFD2, MELK, MIA2, MPC2, MPIG6B, MTERF3, MYOZ2, NABP1, NMT1, NPM1, NPR2, NREP, NUSAP1, OAT, PAX8, PHGDH, PKP3, PPAN, PPP1CC,
PRCP, PRKAG2, PTK2B, PTPN22, REEP5, REG1CP, RFC2, RHOV, RITA1, RNF167, SLC52A1, SMNDC1, SPACA9, STUM, SUV39H1, TCERG1, TCL6, TLCD3A, TMCO1, UBE2C, UTP14A, UTP25, ZNF586, ZW10

Down-regulated or lower (80):
AAGAB, ABCC8, ABCG1, ADCK2, ADH5, ADO, AFF1, AKAP13, AKTIP, ANO10, ATP9A, BCAR3, BCL6, BFAR, BRINP3, C2CD2, CARD10, CARMIL1, CASKIN2, CASP10, CD1E, CDC25C, CDKN2D, CEP97, CHN2,
CLDN18, CLUL1, COPB2, COPS7B, CSTF1, CTNNA1, CUL5, CYP11A1, DAXX, DCAF16, DCTN1, DDX3X, DEGS1, DEK, DKFZP434A062, EBP, EGFR, ERG28, GABRR2, GFRA3, GP2, GRIK3, GUSBP11, H6PD, HAND2,
HIP1R, HUS1, IDH2, IDUA, IGSF3, IL20RA, JMJD6, JMJD7, KIAA0509, MAPKAPK2, MAPRE2, NALF2, NEU2, OXA1L, PRKCI, RAB4A, RAC2, RECK, RFX1, RRP8, SATB1, SNHG20, STAT3, STAT5B, TAT,
TDRD3, TMEM109, TP53BP1, USP6NL, ZNF821
